Organism: Homo sapiens
Source: Harmonizome dataset NIBR DRUG-seq U2OS MoA Box Gene Expression Profiles
Set type: drug perturbation
Association: gene-drug perturbation associations by differential expression of gene following drug perturbation
Measurement: gene expression by RNA-seq

Increased expression (1):
TRAP1

Gene set: AB-07-WP43_0.1uM
Dose=0.1uM, Cidoxepin, Histamine H1 Receptor Antagonists;5-HT Reuptake Inhibitors;Histamine H2 Receptor Antagonists;Norepinephrine Reuptake Inhibitors targeting HRH1 (Novartis, 667468)
Link: https://pubchem.ncbi.nlm.nih.gov/compound/667468
